Pitavastatin (Calcium)_HT-29
Homo sapiens, Harmonizome dataset Tahoe Therapeutics Tahoe 100M Perturbation Atlas

Pitavastatin (Calcium) perturbation in HT-29 cell line (Tahoe Therapeutics)

Set type: drug perturbation
Association: gene-drug perturbation associations by differential expression of gene following drug perturbation
Measurement: gene expression by RNA-seq

Increased expression (100):
PPP1R15A, HSP90AB1, RAD21, TXNRD1, SMAD3, HNRNPA2B1, KRT18, RPL23, LMO7, HSP90AA1, RPS19, NPM1, RPL18, SLC7A11, MYH9, FAT1, RPL4, SET, RPS12, ERRFI1, ABHD2, CYP3A5, RPL21, NAP1L1, ABTB2,
TPI1, MYO5B, HSPA8, TPM3, HYOU1, RPL3, ADARB1, DSPP, HMGB2, EIF3A, TNIP1, TNFRSF21, YWHAZ, KLF6, NFE2L1, AHNAK, HNRNPA1, PDZD8, RPS2, NTN4, DCBLD2, RPS3, SQSTM1, RPLP1, HSPD1,
EEF1A1, MARCHF3, KIF5B, RPL12, PLK2, RPL26, SPTBN1, ASPH, EIF4G2, ENO1, KRT20, LAMA4, RPL17-C18orf32, XPO1, SKP1, ATAD2, MKI67, ANXA1, RPL13A, TOP2A, CENPF, RPS15A, IFNGR1, HSP90B1, MGAT5,
YWHAG, KRT8, CTNND1, IPO7, ITGB1, ANP32B, CHD4, ETV6, SCD, FOXO1, RPS17, SGMS2, MMP7, IFIT2, NUMA1, RPL7, RASEF, DNAJC5, LAMB3, USP9X, ITPRID2, B4GALT5, RPS9, SLK, RNASE1

Decreased expression (100):
- NDRG1 (N-myc downstream regulated 1)
- GAPDH (glyceraldehyde-3-phosphate dehydrogenase)
- TPT1 (tumor protein, translationally-controlled 1)
- SAMD12 (sterile alpha motif domain containing 12)
- LOC102724023 (glutamine amidotransferase class 1 domain containing 3B)
- P4HB (prolyl 4-hydroxylase subunit beta)
- INTS6 (integrator complex subunit 6)
- ITPKC (inositol-trisphosphate 3-kinase C)
- EGR1 (early growth response 1)
- WASF2 (WASP family member 2)
- PDE4D (phosphodiesterase 4D)
- ZBTB20 (zinc finger and BTB domain containing 20)
- POTEF (POTE ankyrin domain family member F)
- N4BP2L2 (NEDD4 binding protein 2 like 2)
- MUC5AC (mucin 5AC, oligomeric mucus/gel-forming)
- NF1 (neurofibromin 1)
- FRY (FRY microtubule binding protein)
- RPS13 (ribosomal protein S13)
- GFPT1 (glutamine--fructose-6-phosphate transaminase 1)
- PABPC1 (poly(A) binding protein cytoplasmic 1)
- ACTG1 (actin gamma 1)
- RPL35A (ribosomal protein L35a)
- ACTN4 (actinin alpha 4)
- SEC31A (SEC31 homolog A, COPII component)
- IARS1 (isoleucyl-tRNA synthetase 1)
- HM13 (histocompatibility minor 13)
- GMDS (GDP-mannose 4,6-dehydratase)
- CCSER1 (coiled-coil serine rich protein 1)
- FTH1 (ferritin heavy chain 1)
- RAB7A (RAB7A, member RAS oncogene family)
- BPTF (bromodomain PHD finger transcription factor)
- AGAP1 (ArfGAP with GTPase domain, ankyrin repeat and PH domain 1)
- RPS23 (ribosomal protein S23)
- RABGEF1 (RAB guanine nucleotide exchange factor 1)
- WDR45B (WD repeat domain 45B)
- NECTIN2 (nectin cell adhesion molecule 2)
- PATJ (PATJ crumbs cell polarity complex component)
- GOLGA4 (golgin A4)
- FTL (ferritin light chain)
- RAB1A (RAB1A, member RAS oncogene family)
- THOC2 (THO complex subunit 2)
- ANXA2 (annexin A2)
- BIRC6 (baculoviral IAP repeat containing 6)
- SLC45A4 (solute carrier family 45 member 4)
- SNTB1 (syntrophin beta 1)
- PIK3C2A (phosphatidylinositol-4-phosphate 3-kinase catalytic subunit type 2 alpha)
- ARF4 (ARF GTPase 4)
- AGR2 (anterior gradient 2, protein disulphide isomerase family member)
- SLC12A2 (solute carrier family 12 member 2)
- UBC (ubiquitin C)
- SLC7A1 (solute carrier family 7 member 1)
- DGKH (diacylglycerol kinase eta)
- BBX (BBX high mobility group box domain containing)
- EXOC4 (exocyst complex component 4)
- MON2 (MON2 regulator of endosome-to-Golgi trafficking)
- SBF2 (SET binding factor 2)
- AREG (amphiregulin)
- RBPJ (recombination signal binding protein for immunoglobulin kappa J region)
- ASH1L (ASH1 like histone lysine methyltransferase)
- TNFRSF10B (TNF receptor superfamily member 10b)
- HERC4 (HECT and RLD domain containing E3 ubiquitin protein ligase 4)
- P4HA1 (prolyl 4-hydroxylase subunit alpha 1)
- NAALADL2 (N-acetylated alpha-linked acidic dipeptidase like 2)
- FBXO11 (F-box protein 11)
- ANKHD1 (ankyrin repeat and KH domain containing 1)
- RPS21 (ribosomal protein S21)
- CREB3L1 (cAMP responsive element binding protein 3 like 1)
- ZMYM2 (zinc finger MYM-type containing 2)
- HLA-A (major histocompatibility complex, class I, A)
- ZNF207 (zinc finger protein 207)
- EXT1 (exostosin glycosyltransferase 1)
- CYP1B1 (cytochrome P450 family 1 subfamily B member 1)
- VIM (vimentin)
- PIAS1 (protein inhibitor of activated STAT 1)
- TTC3 (tetratricopeptide repeat domain 3)
- MBNL1 (muscleblind like splicing regulator 1)
- GNAS (GNAS complex locus)
- STAU1 (staufen double-stranded RNA binding protein 1)
- LDHA (lactate dehydrogenase A)
- MAML3 (mastermind like transcriptional coactivator 3)
- PICALM (phosphatidylinositol binding clathrin assembly protein)
- ATM (ATM serine/threonine kinase)
- NUFIP2 (nuclear FMR1 interacting protein 2)
- KLF3 (KLF transcription factor 3)
- YWHAB (tyrosine 3-monooxygenase/tryptophan 5-monooxygenase activation protein beta)
- ZMYND8 (zinc finger MYND-type containing 8)
- ABCC3 (ATP binding cassette subfamily C member 3)
- MBD5 (methyl-CpG binding domain protein 5)
- RPL31 (ribosomal protein L31)
- DIAPH2 (diaphanous related formin 2)
- GNPDA1 (glucosamine-6-phosphate deaminase 1)
- PCBP2 (poly(rC) binding protein 2)
- MAL2 (mal, T cell differentiation protein 2)
- EPB41 (erythrocyte membrane protein band 4.1)
- NBEAL1 (neurobeachin like 1)
- CTBP2 (C-terminal binding protein 2)
- DNM2 (dynamin 2)
- GLG1 (golgi glycoprotein 1)
- LGALS4 (galectin 4)
- RBCK1 (RANBP2-type and C3HC4-type zinc finger containing 1)
